Gene list: Expression In R6/1 HD Mice GSE59571
Species: Mus musculus
Database: Enrichr library HDSigDB Mouse 2021
Study: GSE59571
Set type: gene signatures collected for Huntington's disease research
Resource: https://www.hdinhd.org/

Genes (1034):
Abca7, Abcc12, Abcc8, Abhd14a, Abi3bp, Ablim2, Ackr2, Actn2, Actr5, Acvr1c, Acy1, Adam12, Adamts2, Adamts3, Adcy5, Adcy9, Adgrb2, Adgrf4, Adgrg2, Adora1, Adora2a, Adra2b, Adra2c, Afmid, Agbl4,
Agfg2, Agl, Ahi1, Aifm3, Aipl1, Ajap1, Akap5, Akap9, Akt2, Akt3, Alcam, Aldh8a1, Aldh9a1, Alox12b, Amz1, Ankrd33b, Ankrd35, Ankrd45, Ankrd63, Anks1b, Ano2, Ano3, Anxa9, Aoah, Apela,
Appbp2, Arg2, Arhgap10, Arhgef33, Arhgef39, Arid3b, Arpp19, Arpp21, Arrdc1, Arsi, Asap3, Asb16, Asb2, Asb9, Asl, Asphd2, Atad2b, Atf6, Atp1a1, Atp2b1, Atp2b2, Atxn1, Bace2, Bag2, Bag3,
Baiap2, Baiap3, Bank1, Barhl1, Barx1, Bbx, Bcl11b, Bcl2l15, Bcr, Bex3, Birc7, Bloc1s1, Blvrb, Bmp7, Bmper, Bnip2, Bnip3, Bora, Bpifb1, Bpifb3, Brms1, Bsph1, C2cd4a, Cables1, Cacna1e,
Cacna1i, Cacna2d3, Cacnb1, Cacnb3, Cacng4, Calm1, Caln1, Camk1d, Camk1g, Camk2b, Camk2n1, Camk4, Camkk1, Camkk2, Camkv, Cand2, Cap1, Capstert, Cast, Catsperd, Cbr3, Cbx4, Ccar1, Ccdc138, Ccdc177,
Ccdc187, Ccdc191, Ccdc3, Ccdc42, Ccdc77, Ccdc78, Ccdc88c, Ccl25, Ccm2, Ccna2, Ccno, Cd247, Cd248, Cd3g, Cd4, Cdc20, Cdc25a, Cdc25b, Cdc42ep1, Cdc42ep3, Cdc50b, Cdca2, Cdcp1, Cdh13, Cdh9,
Cdk17, Cdkl1, Cdkl5, Cenpw, Cep120, Cep164, Cep192, Cep97, Cfap184, Cfap300, Cfap57, Chat, Chd3, Chid1, Chn1, Chrdl1, Chrm4, Chst15, Chst4, Chtf18, Ciao3, Cib3, Ckb, Cks2, Clcn1,
Cldn1, Cldn23, Cldnd2, Clec12a, Clec1b, Clec4d, Clec4e, Clec9a, Cln3, Clrn2, Clspn, Cmss1, Cnksr2, Cnnm3, Cnpy4, Cnr1, Cntn5, Cntnap1, Cntnap3, Cntrl, Coch, Col19a1, Col20a1, Col6a2, Col6a5,
Col9a2, Colec11, Coro2a, Cox16, Cox6a2, Cpb1, Cplane2, Cpne5, Cpne9, Cpox, Cracdl, Crispld1, Crym, Csf2ra, Csnk2a2ip, Cst6, Ctxn1, Cul7, Cwc27, Cyld, Cyp17a1, Cyp27b1, Cyp2s1, Cyp46a1, Cys1,
Cytip, Dach1, Dbp, Dchs1, Dclk1, Ddit4l, Ddn, Ddx11, Ddx21, Ddx3y, Deptor, Dgat2l6, Dgka, Dgkb, Dgki, Dglucy, Dhrs3, Dhrs4, Dhx37, Dio2, Diras2, Dlgap3, Dmbx1, Dmkn, Dnah1,
Dnajc8, Dnhd1, Dok3, Dok4, Dph1, Dpp4, Dpy19l3, Dpyd, Drc4, Drd1, Drd2, Drd5, Dtnb, Dtx3l, Duoxa2, Dusp13, Dusp14, Dusp15, Dusp16, Dusp19, Dusp6, Ece2, Ecel1, Ect2, Efcab5,
Efna3, Egf, Egr1, Egr2, Egr3, Ehd4, Eif2ak2, Eif4ebp1, Elac1, Elapor1, Elp4, Eml1, Epb41l4b, Ephx1, Epo, Erc2, Erlin1, Ermard, Etfrf1, F2rl2, Fadd, Fads1, Faim, Fam117a, Fam131b,
Fam163b, Fam184b, Fam219b, Fam43a, Fam72a, Fam78a, Fancb, Fancd2, Fat1, Fat2, Fblim1, Fbln5, Fbxw7, Fchsd1, Fdft1, Ffar3, Fgd3, Fggy, Fibcd1, Fkbp14, Flna, Flnc, Frem3, Fst, Fstl4,
Fxyd3, Gaa, Gab2, Gabra6, Gabrd, Gabrp, Galns, Galnt18, Galnt6, Gatb, Gbx1, Gcnt2, Gdpd5, Gfm2, Ggact, Gipc2, Gjb4, Glce, Gldn, Glp2r, Gmds, Gmfg, Gnat2, Gnb3, Gng7,
Gpat2, Gpbar1, Gpcpd1, Gpm6b, Gpr12, Gpr139, Gpr158, Gpr161, Gpr171, Gpr26, Gpr6, Gpr83, Gpr88, Gprasp1, Gprasp2, Gprin3, Gpx6, Grap2, Grb10, Greb1, Greb1l, Grem1, Gria3, Grik2, Grik5,
Grin2a, Grin2b, Grin2c, Grm1, Grm3, Grm4, Grm5, Grp, Gsg1, Gsg1l, Gsto1, Gtf2a1, Gtf3c6, Gtse1, Gucy2c, Gucy2f, H3c13, Hap1, Hbegf, Hebp1, Hepacam, Hint2, Hlf, Homer1, Hook2,
Hoxa6, Hoxb6, Hoxc4, Hoxc5, Hoxc6, Hoxd8, Hpca, Hpgd, Hpn, Hras, Hrh3, Hrk, Hs3st1, Hspb8, Htr1b, Htr2a, Htr4, Hvcn1, Icam5, Id2, Id4, Ido1, Ier5, Ier5l, Ifi44,
Igfbp4, Igsf10, Igsf9, Ikzf3, Il10ra, Il12rb1, Il17rb, Il17rc, Il1rapl2, Il20ra, Il2rb, Inf2, Inka2, Inpp5j, Insig1, Insyn1, Insyn2b, Iqgap2, Iqub, Irf7, Irx4, Irx5, Isyna1, Itga5, Itga9,
Itgav, Itgax, Itpka, Itpr1, Ivns1abp, Jph4, Kash5, Kazn, Kcna10, Kcna4, Kcnab1, Kcnd2, Kcnh3, Kcnh4, Kcnip2, Kcnip3, Kcnj1, Kcnj4, Kcnk1, Kcnk2, Kcnq3, Kcnq5, Kcns2, Kcns3, Kcnv1,
Kcnv2, Kctd16, Kctd17, Kdm3a, Kdm4b, Kif26b, Kif27, Kif7, Klf10, Klf14, Klf16, Klf17, Klhl1, Klhl2, Klhl20, Klhl40, Kremen1, Krt222, Krt73, Krt9, L3mbtl4, Lad1, Lamc2, Lars2, Lbx1,
Lcn8, Lct, Lctl, Ldhc, Ldhd, Ldlrad4, Lhfpl5, Lin7b, Lingo3, Lmo2, Lpcat4, Lrrc1, Lrrc10b, Lrrc20, Lrrc30, Lrrc61, Lrrc7, Lrrc72, Lrrk2, Lrrn3, Lrtm2, LTO1, Lynx1, Lzts3, Mab21l4,
Macrod1, Mafa, Magel2, Mal2, Map3k20, Map6d1, Mapk4, Marcksl1, Mas1, Mbtps1, Mc3r, Mcf2l, Mchr1, Mcm6, Mcts1, Mdga2, Mei1, Meox2, Mettl17, Mettl24, Mettl8, Mfn1, Mgat4b, Mgat4c, Mgat5b,
Mgll, Mink1, Mmp17, Morc4, Moxd1, Mpzl3, Mrgpre, Mroh8, Msmo1, Msra, Mttp, Mug5, Mxd1, Mybl1, Myh13, Myh7b, Myl6b, Myo1a, Myo1b, Myo3b, Myo5b, Myo5c, Myo7b, Myrip, Myt1l,
N4bp2, N4bp3, Nab2, Nacad, Nagk, Naxd, Ncapg, Ndufa13, Ndufb4, Necab1, Necab2, Nedd4l, Nek2, Nelfb, Neto2, Neu2, Nfam1, Nfatc3, Nfe2l3, Nfya, Nfyc, Ngef, Nin, Nkpd1, Nkx2-3,
Nkx6-1, Nlrp10, Nlrp5, Nlrp6, Nme4, Nop14, Nos1, Noxred1, Npas2, Npr2, Nptn, Nptx2, Npy1r, Nr1d1, Nrep, Nrip1, Nrn1l, Ntf3, Ntrk1, Ntrk3, Nudt12, Nudt6, Nup35, Nxph1, Obscn,
Ocm, Odf4, Oprd1, Oprk1, Osbp2, Osbpl8, Otof, Otud7b, Otulinl, Ovgp1, P3h3, Pacsin2, Papln, Parp12, Parp14, Parp8, Pars2, Pax2, Pax6, Pcbd2, Pcdh19, Pcdh20, Pcdhb18, Pcdhb2, Pcdhb3,
Pcdhb7, Pcmtd1, Pcnx4, Pcp4, Pcsk2, Pde10a, Pde1b, Pde2a, Pde7b, Pdp1, Pdpk1, Pdzd2, Peli2, Penk, Per1, Pgam2, Pgbd5, Phactr1, Phex, Phlpp2, Phyh, Phyhip, Pik3c2b, Pitpnm2, Pitpnm3,
Pitx2, Piwil2, Pkhd1l1, Pla2g10, Pla2g4a, Plag1, Plb1, Plcb1, Plcl2, Plcxd1, Plcz1, Pld6, Plekha5, Plekhg4, Plk2, Plxna3, Plxnb3, Pmepa1, Pnpla1, Poglut3, Pola2, Poln, Polr2a, Postn, Pou4f1,
Ppl, Ppp1ca, Ppp1r12c, Ppp1r13l, Ppp1r16b, Ppp1r1a, Ppp1r1b, Ppp1r9a, Ppp1r9b, Ppp2r2a, Ppp3ca, Ppp3r2, Ppp4r4, Prcd, Prdm5, Prdm6, Prima1, Prkcb, Prkch, Prmt8, Prodh2, Prox1, Prr14, Prr19, Prr22,
Prr7, Prrt4, Prss33, Prss56, Prune1, Psd, Psmd3, Psme1, Psrc1, Ptcd1, Ptchd1, Ptgdr, Ptk2b, Ptpn5, Ptpn7, Pwwp2b, Pxdn, Pygo1, Rab15, Rab27b, Rab37, Rab40b, Rab9b, Ramp1, Rap1gap,
Rarb, Rasd2, Rasgef1a, Rasgef1b, Rasgef1c, Rasgrp1, Rasgrp2, Rasl10a, Rasl10b, Rassf7, Rbck1, Rbfox1, Rbm11, Rcn1, Rcor2, Rdh16, Rec8, Recql4, Rem2, Rfc5, Rfx6, Rgs10, Rgs11, Rgs14, Rgs19,
Rgs2, Rgs4, Rgs7bp, Rgs9, Rhbdl3, Rhno1, Rhobtb2, Rhpn1, Rilp, Rin1, Ripk4, Rnf112, Rnf144a, Rnf166, Rnf183, Robo3, Ror1, Rpl3, Rprml, Rps6ka4, Rps6ka6, Rragd, Rrm2b, Rspo1, Rtn4ip1,
Rufy4, Rxrg, Ryr1, S100a3, S100pbp, Samd1, Samd14, Saxo1, Sbk1, Sbsn, Sbspon, Scarb1, Scn2b, Scn4b, Scn9a, Scrn2, Scrn3, Sec14l1, Sec14l2, Sec14l3, Selenon, Sema3d, Sema5b, Septin5, Serpina7,
Serpina9, Sez6, Sfmbt2, Sh2d5, Sh3bgrl2, Sh3pxd2a, Sh3rf2, Shb, Shf, Shisa2, Shisa3, Shisa9, Shkbp1, Siglec15, Sil1, Sim2, Simc1, Sipa1l1, Sirt7, Skil, Skor1, Slc10a4, Slc16a6, Slc17a8, Slc1a2,
Slc24a4, Slc26a5, Slc28a1, Slc2a10, Slc39a5, Slc39a6, Slc4a11, Slc4a4, Slc5a1, Slc5a10, Slc5a7, Slc8a2, Slc9b2, Slco2a1, Slitrk6, Slmap, Smad3, Smim24, Smoc1, Smpd3, Smurf1, Snrnp48, Sntb2, Sntn, Snw1,
Snx12, Snx25, Socs2, Sohlh1, Sorbs2, Sorcs2, Sort1, Sost, Sowahb, Sox10, Sox14, Spaca6, Spaca9, Spag4, Spag5, Spata1, Spata16, Spata21, Spata9, Sphk2, Spint1, Spmap2, Spmip11, Spock3, Spr,
Sptbn2, Sptssb, Srpx, Ssbp4, Sstr5, St8sia2, St8sia3, Stac3, Star, Stard10, Stat1, Stc1, Stk26, Stk32a, Stk39, Strn, Stx12, Sumf2, Suv39h1, Sv2c, Sycp2, Syndig1l, Synpo2, Synpr, Syt10,
Syt12, Syt2, Sytl5, Tacc1, Tacr1, Tacr3, Taf15, Taok3, Tas1r2, Tbc1d4, Tbc1d8, Tceal3, Tcerg1, Tcf7, Tcfl5, Tcp11l1, Tdrp, Tef, Tent5b, Tesc, Tespa1, Tfr2, Tgm5, Tiam2, Tjap1,
Tlcd3a, Tle2, Tll1, Tlnrd1, Tlx1, Tmcc3, Tmem114, Tmem116, Tmem132a, Tmem132b, Tmem143, Tmem14a, Tmem158, Tmem191, Tmem263, Tmem278, Tmem86b, Tmod1, Tmprss2, Tmprss3, Tmprss6, Tmprss9, Tmub1, Tnnt2, Top1mt,
Tox3, Tpm1, Tpst1, Tpte, Tpx2, Trank1, Trib2, Trim17, Trmt2b, Trpc3, Trpc6, Tsc22d2, Ttc39a, Ttll11, Ttn, Ttyh1, Twist1, Txnl4b, Tyro3, Ube2g2, Ulbp1, Unc13c, Upb1, Upk3b, Usp18,
Uspl1, Vasn, Vat1, Vipr1, Vstm2b, Vti1b, Vwa7, Vwde, Wdr41, Wdr54, Wdr5b, Wdr76, Wfdc3, Wipf3, Wiz, Wnk4, Wnt7a, Wscd2, Xrcc2, Yipf1, Ypel2, Zar1, Zbtb17, Zbtb18, Zbtb8a,
Zc3hav1, Zcchc3, Zdhhc12, Zfp957, Zfpm1, Zfyve28, Zmat4, Zp1, Zswim6
